Organism: Rattus norvegicus
Source: Enrichr library DrugMatrix
Set type: genes differentially expressed in rat or human cells and tissues after a compound
Resource: https://ntp.niehs.nih.gov/drugmatrix/

Up-regulated or higher (288):
Abcf1 Abra Acad8 Ackr3 Acox1 Actn2 Adamts1 Adora3 Afg3l2 Akr1b1 Alas1 Alpk3 Ank2 Ankmy2 Anp32e Anxa1 Anxa2 Aoc3 Ap1s2 Arhgap44 Asxl1 Atp5mc2 Atp5mc3 Bag3 Banf1
Bckdhb Bola1 Bsg Btf3 Btg2 C10h17orf58 C17h6orf62-ps1 C19h1orf198 C1qa C1qb C1qc C1s Casq1 Ccl6 Ccn2 Ccn3 Cd36 Cd63 Cdkn1a Cdv3l1 Cebpd Cidea Clpx Cnn1 Col4a1
Cox6a2 Cox8b Cp Cpt1b Cpt2 Cryab Csrp3 Ctss Cx3cl1 Cxcl11 Cxcl9 Cyp4b1 Dapk1 Dcn Ddc Decr1 Dennd5a Dkk3 Dnpep Dsp Ece1 Efr3a Egr1 Eif4a1 Eif5b-ps1
Eln Enc1 Ephx1 Fam111a Fat1 Fblim1 Fgl2 Fhl1 Flna Fmc1 Fos Fth1 Furin Gbp2 Gda Gem Gfpt2 Ghdc Gipc2 Glod5 Glul Gpc1 Gpihbp1 Grpel1 Gsta3
Gstp1 Gypc Hadhb Herpud1 Hipk1 HIST1H4B Hmga2 Hmgn1 Hmgn3 Hnrnpm Hrg Hspb8 Htra3 Id1 Id2 Ier2 Ifit3 Ifngr1 Igfbp3 Inhbe Ipo13 Ipo7 Irf1 Irgm Itm2c
Ivns1abp Jam2 Junb Kank1 Kat2b Klf4 Lamb2 Lamp1 Lamtor2 Laptm4b Ldhb Lgals3bp Lhfpl6 Lmcd1 Lmod2 LOC100910973 LOC120101643 LOC690768 Lrp1 Lyve1 Mdh2 Med1 Med25 Mgmt Mgp
Mgst1 Mmp2 Mtus1 Mxd4 Mybpc3 Myh11 Ndel1 Ndufa5 Nedd4 Nek7 Nfe2l2 Nlgn2 Nnt Nol3 Npm1 Npy Nrbp2 Obscn Os9 Pabir1 Pbld1 Pdk4 Pdlim1 Pdlim3 Pecr
Penk Per1 Perp Phlda1 Phlda3 Pkp2 Plaat3 Plat Plk2 Pnpla2 Pnrc1 Pnrc2 Popdc2 Ppfibp1 Ppif Ppm1b Ppp1cb Ppp1r3c Ppp2ca Ppp2r1b Prdx2 Prodh1 Psma1 Psma6 Psmb10
Psmb9 Psmc1 Psme1 Psme2 Ptgr1 Rab11b Rack1 Rbbp7 RGD1309362 RGD1561181 RGD1564906 Rgs2 Rmi1 Rnasek Rnf10 Rnf114 Rpl10 Rpl10a Rpl12 Rpl23 Rpl39 Rpl6 Rps11 Rps15 Rps19
Rps20 Rps6 Rrad Scn1b Scn4a Scn7a Sec31a Serbp1 Serf2 Serping1 Sesn1 Sik1 Slain2 Slc25a30 Slc4a1ap Slc6a8 Sln Snrpel1 Sod1 Sorbs1 Xdh Spcs3 Sptbn1 Srsf11 Srsf5
Stat1 Stat2 Stat3 Stradb Sult1a1 Tacr1 Tagln Tap1 Tbce Tceal9 Tgm2 Tgoln2 Timp4 Tln1 Tmem82 Tnfrsf12a Tns1 Tpm2 Tprg1l Trim35 Trim5 Tubb4b Txn1 Txnip Ube2b
Use1 Usp18 Vamp5 Vim Vps25 Vps51 Wars1 Wbp1l Wbp2 Xirp1 Zfp36 Zfp36l1 Zfp36l2

Down-regulated or lower (312):
Akr1a1 Inha Fabp4 Mlycd Slc3a1 Rps17 Tomm20 Hprt1 Atp5po Chchd3 Timm21 Atp5f1a Ldhal1 Mmp15 Mrpl41 Mbd3 Appbp2 Mag Lypla2 Acta1 Ndufs7 Kcnt1 Ube2g1 Akt1 Pacc1
Mtch2 Dlat Sdhd Abhd14b Ankrd9 S100a9 Wdr1 Bola3 Acss2 Mrpl27 Ppp1r9b Gpx3 Cxxc5 Tcf4 Psmb4 Mrps28 Dpp4 Acot13 Guk1 Sub1 Pdk1 Qki Coq10a Ndufb5 Iqsec2
Ccnd2 Doc2g Vdac3 Manf S100a1 Tmem11 Pcsk6 Smad5 Cstb Selenoh Smap2 Slc25a3 Sdhb Fbxo9 Lrpprc Lgals1 Efnb3 Nrep Csde1 Tmem50b Khk Atp5f1d Micos10 Tle5 Tnni3k
Aqp7 Arl6ip5 Kiaa1191 Tmem14c Selenof Vegfb S100a16 Rhoc Ccdc141 Sert1 Pitpnb Snw1 Pla2g5 Btbd1 Sod2 Pcsk7 Nme2 Rtn2 Lama4 C1qbp Atp5mf Trak1 Ndufb7 Pacsin2 Scp2
Vegfa Rapgef5 Hspe1 Rnpep Dhrs11 Snrnp27 Acaa2 C13h1orf115 Tpm1 Tfrc Igfbp5 Prp2 Nudt4 Atp5f1c Cd74 Phospho1 Lage3 Atp1b1 Tnni3 Cpne3 Kmt2b Pgk1 Cox7b Ccdc167 Ntmt1
Ckm Cblb Ibsp Ndufb11 Etfb Amfr Dnajc15 Babam2 Rab3a Ndufb8 Rangrf Crat Araf Acy1 Apoo Eef1b2 Rtl8a Rpl35a Luc7l2 Coq7 Bckdk Uqcc2 Pln Ola1 Tmem256
Acadl Mrps9 Suclg1 Ehd2 Cavin3 Hspb7 Papss1 Adamtsl4 Tcea3 Trak2 Spink8 Tmem147 Pde4dip Itgb1bp2 Ndufb10 Ndufs2 Shmt2 Tmem38a Rexo2 Oxnad1 Cox10 Plcg1 Ltbp4 Plec Pgam1
Mrpl45 Plpp7 Casq2 Mims1 Pxmp2 Alkbh3 Timm17a Hmg20b Ppp2cb Usp38 Puf60 Taf4 Cops9 Pccb Fitm1 Ccng1 Ldb3 Tuba1b Mlip Hrc Alas2 Bpgm Dhrs7c Mrpl28 Mmp14
Lamb1 Tmem126a G0s2 Inpp5f Sh3bgr Psenen Arid2 Ndufs6 Hspb6 Gbe1 Ndufv2 Cavin1 Psmb7 Macrod1 Slc2a4 Myadm Rcan2 Rgs5 Rev3l Kgd4 Ywhah Chpt1 Hadh Samm50 Anapc11
Tmcc2 Hopx Fam162a Tmem205 Fh Tmem41a Uqcrh Bach1 Phpt1 Ppp1r14c Fxyd2 Mtx2 Cox5a Coa5 Park7 Ldha Ptpn11 Atp5mc1 Hhatl Agrn Prph Nudt3 Lrrc4b LOC366772 Calm2
C20h6orf136 Pklr Aldh6a1 Pck1 Sparc Top1 Sgcb Acadvl Zfand6 Idh3a Nedd8 C18h18orf32 Card19 Ppp1r18 Ndufaf8 Apln Tmem65 Stard7 Calm3 Hspa5 Zeb1 Rere Mrps35 Mpc1 Acat1
Pts Phldb1 Ppp3ca Dram2 Cops6 Plxnd1 Arhgap21 Fhl2 Tjp1 Hacd1 Nap1l4 Swi5 Pmm2 Mrps16 Clu Abca8a Tubb5 Ndufa3 Phb2 Chordc1 Hao2 Ngdn Tspan3 Cav1 Sypl1
Ran Mylk3 Ldhd Pxdn Dlc1 Col6a3 Hbs1l Inpp5a Ucp2 Mef2a Mrpl16 Cisd1

Set: Epirubicin-2.7 mg/kg in Saline-Rat-Heart-5d
